Set: valproic acid-458
Species: Homo sapiens
Database: Harmonizome dataset CMAP Signatures of Differentially Expressed Genes for Small Molecules
Set type: small molecule perturbation
Association: gene-small molecule associations by differential expression of gene following small molecule perturbation
Measurement: gene expression by microarray

Increased expression (98):
PMM1, ULK1, CPE, COBL, HPGD, NKIRAS2, EXOC6B, APAF1, PDE6D, SYNGR1, ID2, BIN1, RPLP2, GOT1, CSRP2, SH3GL1, TMEM161A, SCAMP1, HMOX2, RAB29, TREX1, ZNF287, TBPL1, MAPKBP1, ASB13,
PIK3IP1, ARL4C, STXBP5L, PATZ1, BEX4, MRPS12, AFF1, RPS11, SLC28A1, CCNP, CREBL2, ENG, ABHD8, EEF1D, TMT1A, SERBP1, PIK3C2B, EMC9, TMCO6, RPL37A, SGMS1, GANAB, ZNF253, DSTYK, SCD5,
TRADD, SNTB1, ZNF211, PBXIP1, DHTKD1, WDR19, TPT1, SLC8B1, LRRC42, TAP2, RPL27A, BTG3, VAMP1, RPL38, CREB3L1, CDH3, ARPC4, MAST3, VDR, PLAAT3, VPS39, EFNB3, NELL2, JRKL, AP3M2,
PHF1, ZEB1, C6orf62, HLA-C, TXN, ASAH1, CYP27B1, RPL14, PIGV, MINDY3, STX2, COX5B, TRPS1, SLC23A2, AHI1, PUS3, TSKU, RPL13, GSK3A, AKT3, GPR161, FYN, INPP5K

Decreased expression (100):
ACVR2B, ADAMTS1, ADRA2B, ALKBH4, ANAPC10, ARFGAP2, BBOF1, BCAR3, CASC3, CD82, CLPB, CPSF7, CTRB2, DCAF4, DHX38, EIF2AK2, ELAVL4, ERCC4, ERCC6L, ERMP1, ERN2, ERO1A, FAN1, FIP1L1, FJX1,
FST, FZD8, GABPA, GALR3, GATC, GFOD1, GPKOW, GRIP2, GRWD1, HAS2, HERC2, HMGA2, INHBB, IP6K2, KCTD15, KEAP1, KLHL21, LANCL2, LINC00339, LOC100127972, MAD2L1BP, MPV17, MRPL35, MTARC1, NABP2,
NAT10, NCS1, NFKB1, NFKBIA, NME6, NR3C2, OR2C1, OR7E156P, PAGR1, PCMTD2, PCNT, PEX13, PF4, PHC1, PIEZO1, PLAU, PPCS, PTPN9, PUS1, RABGGTA, RABL6, RBM4B, REXO4, RIN2, SERPIND1,
SH3TC2, SIRT6, SLC1A5, SLC35H1, SLC6A4, SLC7A9, SLC9A1, SLCO1B3, SNX5, SPECC1L, SREBF1, SSUH2, SUSD4, TINF2, TMED1, TMEM184C, TMEM185B, TRIM58, TTC27, TYK2, U2AF1, UPK2, YEATS2, YPEL1, ZNF532
